methscopolamine
Homo sapiens, Harmonizome dataset LINCS L1000 CMAP Chemical Perturbation Consensus Signatures

Set type: small molecule perturbation
Association: gene-small molecule associations by differential expression of gene following small molecule perturbation
Measurement: gene expression by L1000 assay

Increased expression (1):
- MNAT1 (MNAT1 component of CDK activating kinase)

Decreased expression (1):
- RALB (RAS like proto-oncogene B)
